CPC015 A375 6H-vinblastine sulfate-10.0
Homo sapiens, Enrichr library LINCS L1000 Chem Pert

Set type: genes differentially expressed after treatment with a drug or compound
Resource: https://clue.io/

Up-regulated or higher (61):
- ABAT (4-aminobutyrate aminotransferase)
- ABHD2 (abhydrolase domain containing 2, acylglycerol lipase)
- AKAP13 (A-kinase anchoring protein 13)
- ALG8 (ALG8 alpha-1,3-glucosyltransferase)
- ANXA11 (annexin A11)
- ARHGAP28 (Rho GTPase activating protein 28)
- ARHGEF15 (Rho guanine nucleotide exchange factor 15)
- ARIH1 (ariadne RBR E3 ubiquitin protein ligase 1)
- ASRGL1 (asparaginase and isoaspartyl peptidase 1)
- AURKA (aurora kinase A)
- BCL6 (BCL6 transcription repressor)
- BLK (BLK proto-oncogene, Src family tyrosine kinase)
- BTNL2 (butyrophilin like 2)
- C11orf71 (chromosome 11 open reading frame 71)
- CACNG4 (calcium voltage-gated channel auxiliary subunit gamma 4)
- CACNG5 (calcium voltage-gated channel auxiliary subunit gamma 5)
- CCDC59 (coiled-coil domain containing 59)
- CCDC91 (coiled-coil domain containing 91)
- CD84 (CD84 molecule)
- CDC14A (cell division cycle 14A)
- CDH6 (cadherin 6)
- CENPS (centromere protein S)
- CEP164 (centrosomal protein 164)
- CHD8 (chromodomain helicase DNA binding protein 8)
- CLDN15 (claudin 15)
- CLN8 (CLN8 transmembrane ER and ERGIC protein)
- COL19A1 (collagen type XIX alpha 1 chain)
- COPZ2 (coat protein complex I subunit zeta 2)
- CROCC (ciliary rootlet coiled-coil, rootletin)
- CYP4A11 (cytochrome P450 family 4 subfamily A member 11)
- CYP51A1 (cytochrome P450 family 51 subfamily A member 1)
- DCAF11 (DDB1 and CUL4 associated factor 11)
- DGCR11 (DiGeorge syndrome critical region gene 11)
- DMWD (DM1 locus, WD repeat containing)
- DNAJC6 (DnaJ heat shock protein family (Hsp40) member C6)
- DRAM1 (DNA damage regulated autophagy modulator 1)
- EIF5B (eukaryotic translation initiation factor 5B)
- EPOR (erythropoietin receptor)
- ERG (ETS transcription factor ERG)
- EZH2 (enhancer of zeste 2 polycomb repressive complex 2 subunit)
- FSTL3 (follistatin like 3)
- HOMER2 (homer scaffold protein 2)
- IL17RC (interleukin 17 receptor C)
- IL27RA (interleukin 27 receptor subunit alpha)
- JPT2 (Jupiter microtubule associated homolog 2)
- KIF5C (kinesin family member 5C)
- LMX1B (LIM homeobox transcription factor 1 beta)
- P4HTM (prolyl 4-hydroxylase, transmembrane)
- PLEKHH3 (pleckstrin homology, MyTH4 and FERM domain containing H3)
- PPP1R17 (protein phosphatase 1 regulatory subunit 17)
- PRCP (prolylcarboxypeptidase)
- PTGDR (prostaglandin D2 receptor)
- SFRP1 (secreted frizzled related protein 1)
- SLC14A2 (solute carrier family 14 member 2)
- SMNDC1 (survival motor neuron domain containing 1)
- SYNGR3 (synaptogyrin 3)
- TBXA2R (thromboxane A2 receptor)
- TCERG1 (transcription elongation regulator 1)
- VAV3 (vav guanine nucleotide exchange factor 3)
- ZKSCAN5 (zinc finger with KRAB and SCAN domains 5)
- ZNF83 (zinc finger protein 83)

Down-regulated or lower (38):
- CEP68 (centrosomal protein 68)
- BNC1 (basonuclin zinc finger protein 1)
- XPNPEP1 (X-prolyl aminopeptidase 1)
- ZNHIT6 (zinc finger HIT-type containing 6)
- EBP (EBP cholestenol delta-isomerase)
- DDX17 (DEAD-box helicase 17)
- ZNHIT2 (zinc finger HIT-type containing 2)
- CAMK2B (calcium/calmodulin dependent protein kinase II beta)
- ALOX5AP (arachidonate 5-lipoxygenase activating protein)
- DRD1 (dopamine receptor D1)
- WSB2 (WD repeat and SOCS box containing 2)
- ZNF787 (zinc finger protein 787)
- GABRA4 (gamma-aminobutyric acid type A receptor subunit alpha4)
- PLXNA1 (plexin A1)
- USP22 (ubiquitin specific peptidase 22)
- CA4 (carbonic anhydrase 4)
- MIA2 (MIA SH3 domain ER export factor 2)
- HSPH1 (heat shock protein family H (Hsp110) member 1)
- PFKL (phosphofructokinase, liver type)
- HDAC6 (histone deacetylase 6)
- CLU (clusterin)
- EGFR (epidermal growth factor receptor)
- ZSCAN12 (zinc finger and SCAN domain containing 12)
- CARMIL1 (capping protein regulator and myosin 1 linker 1)
- ZNF79 (zinc finger protein 79)
- HLA-DRA (major histocompatibility complex, class II, DR alpha)
- ENSA (endosulfine alpha)
- ZNF783 (zinc finger protein 783)
- GPATCH8 (G-patch domain containing 8)
- ITGB4 (integrin subunit beta 4)
- WNT7A (Wnt family member 7A)
- ZNHIT3 (zinc finger HIT-type containing 3)
- ADRB3 (adrenoceptor beta 3)
- MELK (maternal embryonic leucine zipper kinase)
- SMYD3 (SET and MYND domain containing 3)
- ADH5 (alcohol dehydrogenase 5 (class III), chi polypeptide)
- CALU (calumenin)
- ATP6V0A2 (ATPase H+ transporting V0 subunit a2)
